Organism: Homo sapiens
Source: Enrichr library Kinase Perturbations from GEO
Set type: genes differentially expressed after knockdown, knockout, mutation or overexpression of the named gene
Resource: http://www.ncbi.nlm.nih.gov/geo/

Up-regulated or higher (300):
ABCA10 ABCC5 ABHD14B ACBD6 ACOT13 ACP2 ACSS1 ACVR2A ADCY9 ADD1 AKT3 ALAS1 ANAPC15 ANGPTL2 ANKMY1 ANPEP AP3S1 ARHGEF19 ARHGEF26 ARL8B ARVCF ASAH1 ASNS ATP5F1C ATP6V0A4
BAG3 BAIAP2L2 BBS4 BEX4 BFSP1 BLTP3A BMF BNIP3 BSDC1 BTRC BUD31 C18ORF21 C19orf53 C22orf31 CA11 CACFD1 CACNA1C CAMTA2 CAVIN3 CCL3 CCN1 CCNP CDH5 CEP89 CGN
CHTF18 CKM CKS2 CLK2 CLTC CMC2 CNNM4 CNOT2 COMMD1 CREB3L2 CSNK1A1 CSNK2A1 CTBS DDX3X DEF8 DHFR DIP2B DLG3 DNAJC12 DNAJC22 DNHD1 DPF3 DRAM1 DUSP10 DYM
DYRK3 EEF1B2 EFS EIF1B EIF2B2 EMC7 ENOX2 ERH ERO1B ERP27 FBXO21 FDX1 FECH FLRT3 FSCB FSCN2 FSTL4 FUT7 FXN G2E3 GBP3 GLI1 GNA12 GON7 GPSM2
GSTM4 GTF2A1 GTF2E2 GYPA H4C14 HAUS1 HDLBP HNRNPC HSPA8 HUWE1 IFNAR1 IFT22 IFT46 IGHMBP2 IGSF3 IMP4 INPP4A INPP5A IPO11 JAK2 JHY KAT5 KCNT1 KDELR2 KIAA1549
KLHL22 KLK12 KRT18 KRT33B LINC00662 LINC01278 LMCD1 LOC100287015 LOC389906 LOC401052 LRP5L LRRC3B LSM1 LYSET LYVE1 MAP2K4 MAPK1IP1L MCM7 MEAK7 METTL16 METTL4 MGME1 MGST3 MIA2 MITF
MNMIP1 MORF4L2 MOSPD1 MPP4 MPZL1 MRNIP MRPL2 MRPL51 MRPL52 MRPS23 MSX2 MTFR1L MTRF1L NCAPG2 NDEL1 NDUFA12 NDUFB11 NDUFS5 NIPAL3 NOX1 NPC1L1 NPTXR NR2C2 NUDT14 OCEL1
OR2A9P ORAI2 OTULIN PAK1 PARVG PEA15 PEBP1 PEBP4 PER3 PFDN5 PGR PHC2 PHYH PIANP PIGB PLAC1 PLCL2 PLCZ1 PLP2 PLS3 PLXDC2 POLA2 POLR3GL POPDC3 PPP1R14D
PRC1 PREB PRRG4 PRUNE2 PSMA5 PSMC5 PSMF1 PTPN14 PTPRD PTS PTTG1 PUM1 PYCR1 RAB13 RAB2B RAI1 RASD2 RBM12 RBM33 REG1B RHEB RIC8A RIT1 RND1 RPL10A
RPL32 RPS27L RPS3 RPSA RSRC1 SAP18 SAP30L SARS2 SC5D SFMBT1 SH2B3 SKAP1 SLC12A2 SLC30A4 SLC6A17 SLC6A7 SMAP1 SMC5 SOD2 SORBS1 SPG7 SPICE1 SPTSSA SSH2 STIM1
STK38L STX2 SUN1 SUPT4H1 SURF4 SYT12 TBCB TBPL1 TGS1 TMEM164 TMEM205 TMEM38B TMEM68 TMEM9 TMOD4 TNFRSF10D TRAPPC4 TRAPPC6B TSHZ1 TSPEAR TTC19 TTC31 TXLNG UBE2D1 UBE2K
UMOD UNG UQCRQ USP4 UTP11 VDAC2 VPS26B VPS4B XXYLT1 YWHAQ ZBTB20 ZC3H8 ZCCHC7 ZDHHC17 ZEB1-AS1 ZFAND2A ZHX2 ZNF174 ZNF239 ZNF300 ZNF480 ZNF502 ZNF614 ZNF641 ZSWIM8

Down-regulated or lower (300):
PAQR5, LRRC38, LILRA1, ERCC6, VAC14, MAGEA3, XRCC6, IL10, VARS1, DTX1, NAB2, PSMB2, SLC17A2, LRRC37B, WDR82, AKAP11, USP47, RABGAP1L, GDF9, TMEM175, BANP, TCL1A, UTP4, RRAS2, PPIC,
CD248, MAGI2, CDH9, TNFSF13, MAST1, RAP2C, PTBP1, JRK, NOTCH1, HIPK2, TMA7, HOXB4, DCLK1, S100A7, CHD6, TRMT61B, NLRX1, C1QBP, PDHA1, ASTE1, TRAT1, CCDC6, CCL14, SMAD5, DNER,
TBC1D29P, ZNF451, ECHDC1, PNPO, ZFP36, DCPH1, CALU, RRH, AAK1, SMN1, KRT36, CLN6, SPIRE1, NDFIP2, TMEM69, REEP3, TRIM27, RUFY2, PANX1, NAA20, TMLHE, ATOSB, WDFY1, TIMM8B, HK2,
MYOM3, AQP6, AGBL5, PRKCZ, DNAJC24, MEMO1, ROR1, PTPN9, MED9, GMEB2, SKA2, MYBBP1A, RWDD1, ZNF514, KCNS1, TMEM127, CAPZA1, COPS8, FOXP1, GRAMD4, MTARC1, MED31, LOXL4, DES, CD2,
FNDC3A, COL11A2, STAG3, NEK6, S1PR3, WT1, SLC25A21, RMND5B, RND2, CHSY1, RPL19, JADE1, HPCA, MRM1, AP3S2, FMN2, LEFTY1, ZHX1, SLC31A1, MYB, RANBP10, BBIP1, SPRYD7, MBTPS2, BHMT,
POLR2M, NID2, PRKAR1B, PDX1, PALS2, HAPLN1, FHL2, MYO10, H2AJ, DEFB126, INTS3, KLHL9, CARF, GDPD2, ZCWPW1, RAP1A, SMARCAD1, TOR1A, DHDH, SPP2, RAB14, FCGBP, TM2D3, RPS24, CHST11,
RPL21, GFI1B, SART3, FLT4, COXFA4, TGM1, RSPH6A, KCNA7, TRIB3, F2, SF3B1, BRWD1, ATF6, ABCG1, TLE3, ZNF148, ADAMDEC1, TMEM94, UBE2G1, ZNF606, ZBTB7B, EPG5, AMDHD2, MASP1, FKTN,
SLC6A4, GTPBP1, ANAPC1, PARL, ACTG2, ARHGEF12, AS3MT, RPS6KA1, FAM231D, ZNF862, CD3E, DDX56, ARL3, PRPS1, TRIM26, SLC39A9, PSMD12, PACSIN1, RPS12, DSTN, NFIA, YIPF4, NDRG3, COX7C, PCSK5,
PRR16, SLC11A1, MAST2, SERTAD2, HEATR5B, LRRC8D, EEF1AKMT3, PCK2, PIGR, CFAP43, CENPK, OTUB1, DPP8, GAB1, PLA2G1B, CLMN, RIOK2, EIF4H, CHD2, RPS27, OMD, USP13, AOX1, LDHC, TIPARP,
NTAN1, RIOK1, COQ8B, PTPRE, ENO1, TGOLN2, SLC1A5, ELK4, RPS16, LETMD1, ZNF331, WFDC2, POLE, DCUN1D5, ATP8B2, OPCML, TNRC6A, TVP23B, TMEM63B, HEXIM1, SH3KBP1, LOC221272, PAFAH2, TDO2, BABAM1,
PABPN1, ERLEC1, SH3BGR, ALOX12P2, NIPSNAP3A, HEBP1, SMC1A, ANKRD27, HGF, ITPA, TET3, MRPS21, NARS1, UBE2N, ICA1, USB1, OSER1, RITA1, PMS2, PTTG1IP, CENPP, OPA3, AKAP6, RAB6B, USP37,
VAV3, DENR, SAMM50, WDPCP, SLC30A7, NEK4, SIRT4, SLC22A23, UBXN8, KCTD15, PACC1, ADAM2, MAP3K7, PKNOX2, ABCA3, CASQ2, TONSL, TMEM176B, SYNGR3, AKR1B1, PDLIM7, C8G, KANSL1L, TNIP1, PDIA3

Set: PIK3CG_knockdown_96_GSE27869
Study: GSE27869
